# BRD-K94991378_-666_MCF7_6.0_h_10.0_um

Organism: Homo sapiens
Source: Harmonizome dataset LINCS L1000 CMAP Signatures of Differentially Expressed Genes for Small Molecules
Set type: small molecule perturbation
Association: gene-small molecule associations by differential expression of gene following small molecule perturbation
Measurement: gene expression by L1000 assay

Increased expression (15):
1060P11.3, BHLHE40, CXCL8, DDIT4, DNAJB1, F13A1, FRZB, HMOX1, HSPA1A, HSPA6, JUN, NDRG1, NUDT4, SERPINH1, TSC22D3

Decreased expression (4):
- OXA1L (OXA1L mitochondrial inner membrane insertase)
- MET (MET proto-oncogene, receptor tyrosine kinase)
- HLA-DQA1 (major histocompatibility complex, class II, DQ alpha 1)
- HLA-DQB1 (major histocompatibility complex, class II, DQ beta 1)
